Gene set: GSE160373_6_v_2_pparg_mouse
Species: Mus musculus (genes given as human orthologs)
Database: Harmonizome dataset RummaGEO Gene Perturbation Signatures
Description: gavaged dehpï¼x88625 mg/kg bwï¼x89 28 days [wt strain c57bl/6 liver sex male wild type agent bw) vs gavaged 0.5% cmc 28 days [ko strain c57bl/6 liver sex male macrophage specific pparg knockout agent 0.5percent (RummaGEO, )
Study: GSE160373
Link: https://rummageo.com/term-search?q=GSE160373
Set type: gene perturbation
Association: gene-gene perturbation associations by differential expression of genes across RNA-seq samples from NCBI GEO
Measurement: gene expression by RNA-seq

Increased expression (1315):
PIP5K1C, TEAD3, ADPRH, IL1RAPL1, NRBP2, LDB1, DIPK2B, LRIT1, EFEMP1, ESRRA, TSHZ1, DDX11, ETNPPL, DDX50, YAE1, SAMD11, DICER1, IFI35, GPC4, TRMT61A, MFHAS1, PPP1R26, GABRR2, ZNF583, ZCCHC9,
TRIM24, ELL, PCDHGB4, SDAD1, NCAN, C16orf89, GRID1, CDO1, ECE1, RUFY3, LZTS1, CARD6, MCC, SNX17, RNF213, UBE2G2, KIF3C, GDF10, IRF4, BICRAL, NUAK2, ABCE1, SNAPC4, ARHGEF1, CADM2,
IFT88, SAMD1, RBBP4, PRPF31, PPIL4, SFRP4, TET1, DACT1, PARP9, ARHGAP28, ZNF839, PCSK7, GAS1, WDR43, CIRBP, HPS3, ADAMTSL4, DCN, POU6F2, EPAS1, ORC2, IL1RAP, ARRB2, ITGB3, C10orf88,
GBF1, ZDHHC14, SCNN1A, NKD1, LRRC14, AP5B1, GFRA1, P3H3, CNPY4, GASK1A, RNF146, MAMDC4, ELF2, EMSY, AKIRIN1, ARL15, SERPINA12, KCP, APOH, DHX36, ZNF830, LRRK1, PAXIP1, RIF1, BEX3,
BAAT, PLEKHH3, CASD1, VAMP2, FAM25A, HAMP, NPM2, TSPOAP1, TPST1, DHRS1, CENATAC, GJC2, BTD, TMEM72, GUCY1A1, UTP4, TENT5C, RPRD1B, SPRY4, OLFML1, LEO1, SRFBP1, SLC35E1, RBM6, KLC1,
MIMS2, CTCF, ATP6V1G2, SVOPL, PAXX, CCNT2, PM20D2, PIKFYVE, MICAL2, SALL2, GPLD1, FZD8, PANK4, SRSF4, NCMAP, CFAP61, ACVR1, TRIM11, CADM4, IRF7, CEP104, ZNF664, C5orf24, GSG1L, SHLD1,
MPZL3, SOX7, GC, TNS1, GSN, ERAP1, EPHB4, CYP27A1, IL31RA, CRIP1, ARID3B, CTNS, ZNF513, GOLGB1, SLC1A2, KLKB1, ZNF146, DHX38, DNM2, PDE4B, BCL2L1, NCOA5, ATL2, MBL2, KAT14,
PIK3R1, CBX5, TM9SF3, AGRN, TKFC, IGFALS, ILK, JMJD4, VAMP1, SKIL, GLYCTK, PDZK1, DTNA, NISCH, PNISR, DISP2, CDCA7, LOXL4, PRR16, HNF4A, RIGI, AK1, MGAT2, EYA2, CEP295NL,
APOBEC2, TMOD3, MLLT6, RBM26, CREBZF, MTMR6, SFT2D2, POFUT1, USP54, RMI1, CRIP2, ADAMTS13, RUSC2, KRABD3, MPPE1, AFDN, GPRC5C, IL34, MPHOSPH10, ITCH, CMPK2, RECQL4, SCAF4, SEPTIN4, KMT2B,
CCDC43, DIAPH1, KALRN, FCHO2, PLVAP, RAB13, ZNF446, SYNE4, ALDH16A1, PEAR1, TEX12, FAM110B, ACMSD, LAMA3, CXXC1, TSKU, RAB11FIP1, DHX58, FOXF1, SUSD2, PTH1R, ATXN7L3, TTPAL, PDILT, ARHGAP32,
RBM27, ARCN1, AKT1, AQR, MYO1B, PPP2R5E, PRELP, SLC39A8, DCUN1D1, SPIB, FN1, KANK3, DMGDH, BBS4, FUBP3, PCNX3, RNF31, PAXBP1, EVC, TRIL, ARL13B, SHLD2, SEC23IP, SLC6A7, CHSY3,
F13B, SLC29A1, DDX46, ZNF638, SERINC3, TOP1, TPP1, SERPINE2, ABLIM3, TCIRG1, PLXNB1, PRDM15, MAN2B2, ISLR, EIF3B, CELF1, DLX4, RNF144B, TMPRSS6, ZBTB22, ETV5, HEXIM1, ARL5A, DLGAP1, PPP1R3B,
FHIP2B, CLDN1, CERS4, FGF1, PGLYRP2, TOP3A, NSMCE2, TRMT11, NASP, COL20A1, RBAK, DGAT2, WDR86, LIPC, ASPDH, KATNIP, ACP5, ARHGEF37, A1BG, HNRNPA3, ABCF2, SPARCL1, CTSF, SMARCD2, FTCD,
TASOR, POLR3E, LIME1, POMT2, MED23, AFM, TCIM, NUP160, PLCB3, HNRNPLL, RBM10, RILPL1, GOLGA3, SIX2, BDH2, METTL25B, STXBP6, FKBP5, CPLANE1, PHF12, ACTN4, ADRB1, ACY1, EFCAB14, ADRA2B,
ARID1A, DEK, APOA1, PCNP, TENT4A, IRF5, LIFR, LRRC15, PCMT1, PHF7, GLI4, N4BP2, SOX5, PYGL, NFIX, KCNAB2, TMEM100, DNAJC18, DMTF1, PLXNA1, LRIG3, NKAIN2, DPP9, PMEPA1, FOXP1,
TRIM39, SCARB1, LAG3, PDE7B, CLIC3, REXO1, APOC3, MTSS1, CDC42EP1, NFYA, CHD8, DNAI1, ROCK1, GANAB, ITIH5, CAMK1, ADA, CWF19L1, SCRIB, HNRNPUL2, OGFRL1, CELSR1, PCIF1, DAAM2, HTRA4,
AGAP2, POT1, KCNN2, MMP17, CYP39A1, HOMER2, CTU1, PPP4R4, AGPAT1, KLHL2, CPS1, RRBP1, PATL1, IQGAP2, RNF220, GSDMD, DDX42, ARMCX3, GBA2, SRSF1, TMEM269, MASP1, PSMB8, GID4, TNK2,
MAN2A1, TRAPPC2, ANKRD35, FKBP4, ASXL3, PTGDS, NOL9, DPPA2, PPP1R21, ST3GAL5, CELA2A, PTPRF, CRTC2, FAM133B, PTPRJ, NUP107, NMD3, NOX4, BOP1, ITK, CA11, DHX33, EGLN1, ZBTB7B, SFPQ,
ANGPTL6, OGFR, FHOD1, THOC2, ARVCF, VIPR1, SAT2, GLRX2, CADPS2, ESR1, CFI, GPAT2, DHX29, DNASE2B, SHB, SLC61A1, TXNDC16, SMARCC2, ZSCAN12, NAA15, SPRY1, MEIS3, HAP1, SPTSSB, ZNF582,
DNMT3B, DNAJC5, PROC, SLC22A7, JUP, PLEKHG5, SAMD9L, ATAD2B, CD8B, CD164, IPO13, PER2, PORCN, MFSD1, ENHO, ENPP1, CD160, FOXQ1, VPS33B, HIRA, PIAS3, GMNN, KCNQ5, APOA4, RETREG1,
AHI1, SLC25A32, BMP6, SBF1, SERPINC1, MTMR10, SPRED3, TBP, PRPS2, SLAIN1, CHST8, MATR3, IKZF5, KIF13B, SRGAP3, RGL3, BECN1, ZNF397, RNASE12, COL23A1, NRN1, NKTR, RBM5, SLC17A3, LANCL3,
CYP2U1, MORC2, TUG1, MEGF9, COL6A5, ISG15, ITGAV, NSMF, PLAGL1, IL18R1, ARMC8, TIAL1, BMP1, ZCCHC24, CXCL12, USP40, CRAMP1, ASL, NRXN2, SLC9A5, RTP4, SMAD6, CDX4, IFIH1, DDX23,
BCL9L, SLC34A2, PSMA4, NEB, MAPK8IP3, MYO18A, TPCN1, SLC45A2, CDADC1, MCM3AP, SIX5, TUBGCP6, GHRL, NPR2, TMEM87A, ASTN2, CDKN2AIP, MYRIP, EPRS1, PKDCC, SPAAR, SGIP1, GSS, CREB1, USP33,
ANKRD28, ACAP3, SULT1A1, RNF20, AKR1B1, RAD54L2, ZNF212, UBA7, LTV1, TM9SF1, IRF9, IRF2BPL, ZNF213, CARF, C14orf132, ADGRF1, WHRN, DTX4, INHBA, ATP1A1, PKD2, NVL, YTHDC1, CEP250, SOD3,
INO80, USP21, TFEB, ABCA2, SPRED2, BAIAP2, ELAVL3, SLC39A3, AZIN2, DAGLA, ABHD8, PXK, ZNF653, G2E3, SEPTIN6, MAFB, ANGPTL2, DSCAML1, SLC16A2, CCDC134, ST3GAL4, TRMT13, BBS1, MED27, MYH10,
HNRNPU, NFRKB, FAM13B, LRIG1, SLTM, PAPOLG, PRDM9, FBXO11, PRDX4, ZBTB38, VRK1, CREBL2, GNL3L, CEP68, FIBIN, DPYD, RAB3IL1, RNF38, ALB, SLC17A2, SOCS5, RIC3, CNOT2, SYT7, IFI27L2,
RDM1, ZCCHC8, HAPLN4, BMP5, C8G, HTATSF1, CRLF3, SIN3A, RBM34, SKIC2, ERGIC1, RGS12, MOB4, TIMP2, CEBPA, CADM3, CTNNBIP1, CAMKK2, TP53BP2, COG1, HMGB1, RAPGEF4, ZNF787, NFATC3, LOC124904660,
GLIPR2, TRIM3, DDX39B, ARHGAP26, MCM9, PTPRE, RREB1, KANK2, ADH7, PCBP1, OCEL1, SLC2A4, FXYD1, EIF4EBP3, UTP15, UBA1, IL12RB1, KCTD10, SLC10A3, GDF2, ATRNL1, TENT5A, LAMB1, CHTOP, SLC30A3,
PROSER2, TP53INP2, CRY1, MAGIX, NR1I2, TCOF1, ARGLU1, ANKS1A, HDAC1, ADCY5, RGP1, PRR14, CR2, C9orf78, LY75, RRP12, NPR3, C19orf67, F12, RTN4RL1, SLC16A12, FCAMR, NCSTN, DDA1, ZFP91,
CLCN2, CLASRP, BZW1, SDC4, RWDD4, SS18, CDC73, HEATR3, BCAT2, HLF, DNAJC3, GRK6, ZNFX1, PA2G4, IRX1, EIF2B5, PPFIA1, FGF11, LPAR5, SERF1B, RANBP6, FLT3LG, HSPB7, NDFIP1, FBXO32,
IGF1, IFT57, S1PR3, OR51E2, HAL, PKLR, NEURL4, ENPEP, TUBGCP4, CORO7, TRAPPC11, RAD50, NRXN1, CGNL1, ZC3H18, PDE8B, PHRF1, CLK2, KCNT1, GCK, SEMA6C, GCNT4, SHISA5, RPL3, CCNL1,
CCPG1, UNC5A, CAB39, SPIDR, ANKH, PPP4R3A, ZSCAN29, TRPT1, ZNF865, APOA5, DDX17, MORN1, NTN3, SMC1A, RELCH, SLC16A10, CCN6, NUCB1, DNAJC7, TRAPPC13, PHF20L1, RAB11FIP3, NRF1, CCDC167, FGFR4,
CTSH, SAP18, FOXO4, SELENOP, EDC4, ZNF644, ROBO2, CPN2, STN1, RBM39, LTB4R2, TMEM268, LYPD1, SLC25A27, NDST2, ADAR, GMIP, CC2D2B, SPRTN, BAMBI, WDR35, RPL7L1, ZBTB45, HOXD9, SDC2,
LMOD3, TMEM200B, SLC10A5, NOCT, CEP135, AVPR1A, LIG3, COG7, CEP295, SLC27A6, PPP6R3, RINL, TOMM40L, MARS1, SCAI, ACADSB, FUZ, TXLNA, CLIP2, FBXW10, HSD17B2, STAT2, INPP5E, MYRF, PPAN,
KLRG1, PPIP5K2, SAFB2, CD207, PPARD, COL25A1, CES3, SIKE1, HGSNAT, N4BP2L1, MLLT1, HNRNPK, PDLIM2, EIF2AK2, RBP4, RELN, COL27A1, PLA1A, SLC26A1, NCBP1, PDE6C, DDX55, DES, MAP10, DGCR2,
MSL2, U2AF1, VPS37A, GCN1, MMP2, PDGFRA, MATN2, FBXO9, SLC39A14, KCNC3, FHOD3, BCO1, GCC2, LAPTM4A, KHDRBS1, SPDYA, IGSF21, CBX8, LRIT2, SERPIND1, PDS5B, SH2D4B, GGT5, MARS2, GPR17,
LRTM1, CLEC11A, ANKRD53, USHBP1, CIT, DPYS, HEATR1, SHANK2, PPHLN1, RSAD2, MTF1, TAF3, ZAP70, HNRNPM, ITIH1, C2orf68, ZNF697, SLC25A18, MPDZ, MITD1, PRLR, TMEM25, MTRR, POU2F1, LIN7A,
MMP14, ARFIP2, PAMR1, PSME3, MXI1, APOM, TBC1D8B, CLNK, LIMS2, ARHGEF19, MAST3, ZNF180, RAB27A, ASB1, UBTF, NDRG2, ZNF704, APBB3, IGFBP4, NUP62CL, ZNF329, BACH2, C4orf54, PTPRK, LIG4,
DQX1, CD80, MBD1, AGGF1, GCFC2, CA8, RXRA, SLC13A3, CCN2, FGFR3, CDC37L1, PIH1D2, HHIPL1, KLHDC8A, ZNF606, ADAP2, LRWD1, IL15RA, SLCO1B3, MAP4K2, SMOC1, RBSN, LIN52, SENP7, AMIGO1,
SLC17A5, CHD7, HNRNPD, FAM168A, DDX19B, HOXB5, SH3BP5, SERPINI1, ECM1, DDX31, DIO1, CRTC1, RO60, GDI1, PON1, RASSF5, SH3RF1, MON1B, ATP2B2, SLC25A53, DPF2, GFOD1, NAALAD2, MRTFA, IKBKB,
AGT, VAMP5, WDR46, SLC25A12, MARVELD1, DAXX, ZBTB7C, C8B, XIAP, MDN1, CCDC9, CELA1, ALCAM, PTMA, CANT1, NFATC1, ITIH2, PAH, AP3D1, SF3A1, MTREX, ZNF436, PALD1, KCNA3, TLE2,
DHX16, B3GAT3, HHIP, SART1, YIPF6, NOLC1, PRPF3, PRRT1, SOCS6, PCGF2, CHIC1, SDR9C7, APH1B, DIDO1, CMTR2, SNX11, ATF6B, MCOLN1, ABHD15, TRIM56, LRRFIP1, PPIG, TEDC2, ST7L, URAD,
ZNF451, CBS, STYX, MFAP3, EFHD2, INHBC, TRPV4, SECISBP2, CCBE1, KRTCAP3, ZNF354B, TRAPPC10, UTP18, CUL5, ART4, BRF1, HGFAC, MRGBP, GTF2IRD2, H1-0, DNAI3, IGSF10, PPTC7, SORBS3, ACKR4,
SPIN4, SLC4A9, GLUL, NXPE2, MAD1L1, MLPH, TACC1, CNTN2, MX1, LBHD1, CDKN1B, TRH, TUBGCP5, RNF19A, INPP4A, RANBP3, PRAF2, TDRD3, CUL9, LRRC3, LZTS3, CDIP1, PDCL, FMO3, BNIP2,
PIGR, CEP152, TSPAN12, GRTP1, B4GALNT1, GIMAP8, HOPX, INTS5, MAML3, MPHOSPH8, DNAJA4, CTDSP1, JAM3, SLC10A1, SLC37A4, RBM12B, MAN1A1, ZNF280D, SHROOM1, RMDN2, INTS15, LOXHD1, COLEC11, MYH8, C21orf91,
DCPH1, NOTUM, GGH, NRBP1, PKD2L2, TRIM21, TAP2, PHF20, MED13L, ZNF672, GRIN3B, ADGRL1, ATP2A3, SYMPK, SNW1, GTF3C2, SF3B1, MAPT, INKA2, KCNIP3, EPHA2, FAM184A, DNAJC25, CCDC152, FETUB,
MYO1E, SANBR, ZNF148, TADA2B, PHF24, RGL2, JCHAIN, KCNK9, PFKFB2, A3GALT2, KCTD18, ZNF235, NAV2, ABCC6, TFAP2A, EPS15, MFSD2B, APEH, SERPINF1, CD5, CPSF2, FMO2, ATP8B1, PRRC2A, PTGER2,
NDN, PDGFRL, CPNE3, SLC38A12, RWDD3, NUP85, SMIM15, PBXIP1, NDOR1, TPGS2, SMARCAD1, AHSG, MAP2K6, GLIS3, CDC5L, ZNF354C, DNM3, HNRNPR, UAP1, SYNCRIP, PIPOX, RAD52, KIF13A, SLC43A3, ZNF800,
CDKL5, RRP8, MIS12, SUPT16H, SPSB4, EPS8, ZHX1, MAMDC2, NECAB1, RAB7A, API5, PPP1R9A, SLC30A10, MTA2, DEXI, CUX2, PNPLA6, MEAF6, METTL14, PIEZO2, FNDC4, NT5C2, EXD2, ITPRIPL1, SLITRK4,
ABI3BP, TIAM2, KLF13, GCKR, SZT2, TIPE1, NTRK2, CTNNB1, VSIG10L, XAB2, ANKRD61, IGFBP3, CNP, LARGE2, ATP2A2, TBX20, SRSF3, ATOSA, SRI, ARHGAP5, TNRC18, KLHL25, PCDH11X, ACIN1, SIK2,
USP18, RPRD1A, LUC7L2, TNFRSF21, EDNRA, U2AF2, SENP1, ZBTB4, SFXN2, EDN1, FASTKD5, RNF32, PNN, EFCAB7, MYLK, PHACTR1, LEMD2, COPB1, NLRP6, EML4, DHX30, DOP1A, RHOBTB1, ZCCHC7, MOCS1,
RFX2, HSD11B1, ERRFI1, MEGF8, IL6R, SLC16A9, SNED1, GLUD1, GNG7, NSUN7, PGGT1B, TSHZ2, CCNT1, C1orf115, DHTKD1, UTP20, CSPP1, MYNN, BAALC, PLOD3, SEC62, SF3B3, TNNT1, MAP3K5, CAD,
CDKN1A, SRRM3, FIBP, MBNL1, KRIT1, SOBP, LYST, TOB2, MAFG, CRNKL1, NLGN3, KATNAL2, URB1, TBC1D22B, NOP56

Decreased expression (30):
- SUGCT (succinyl-CoA:glutarate-CoA transferase)
- SCN5A (sodium voltage-gated channel alpha subunit 5)
- ADARB2 (adenosine deaminase RNA specific B2 (inactive))
- COQ4 (coenzyme Q4)
- PMPCB (peptidase, mitochondrial processing subunit beta)
- SAE1 (SUMO1 activating enzyme subunit 1)
- COX6B2 (cytochrome c oxidase subunit 6B2)
- MESP1 (mesoderm posterior bHLH transcription factor 1)
- LPL (lipoprotein lipase)
- HSD17B11 (hydroxysteroid 17-beta dehydrogenase 11)
- NPC1L1 (NPC1 like intracellular cholesterol transporter 1)
- SLC16A11 (solute carrier family 16 member 11)
- SEC14L2 (SEC14 like lipid binding 2)
- ANXA2 (annexin A2)
- HSD17B12 (hydroxysteroid 17-beta dehydrogenase 12)
- D2HGDH (D-2-hydroxyglutarate dehydrogenase)
- DLST (dihydrolipoamide S-succinyltransferase)
- PDHA1 (pyruvate dehydrogenase E1 subunit alpha 1)
- CHPT1 (choline phosphotransferase 1)
- SPG7 (SPG7 matrix AAA peptidase subunit, paraplegin)
- APMAP (adipocyte plasma membrane associated protein)
- SLC25A5 (solute carrier family 25 member 5)
- IMMT (inner membrane mitochondrial protein)
- SUCLG2 (succinate-CoA ligase GDP-forming subunit beta)
- NFE2L1 (NFE2 like bZIP transcription factor 1)
- SLC22A14 (solute carrier family 22 member 14)
- CIDEA (cell death inducing DFFA like effector a)
- TRIT1 (tRNA isopentenyltransferase 1)
- PRSS16 (serine protease 16)
- ELOVL5 (ELOVL fatty acid elongase 5)
